# bethanechol

Organism: Homo sapiens
Source: DSigDB
Evidence: expression signature from Connectivity Map microarrays

Down in MCF7 cells (1):
- ZNF652 (zinc finger protein 652)

Down in PC3 cells (1):
APP
